Organism: Homo sapiens
Source: Enrichr library LINCS L1000 Chem Pert Consensus Sigs
Set type: genes differentially expressed after treatment with a drug or compound
Resource: https://maayanlab.cloud/sigcom-lincs/#/Download

Up-regulated or higher (242):
ABHD6 ACOT13 ADAM8 ADD3 AGAP1 ALDH1L1 ALOX5 ANPEP AOC1 AP1S2 APMAP AQP9 AREG ARMCX1 ARMCX5 ASPN ATP13A3 AZGP1 BABAM1 BEX1 BEX4 BTN3A2 C2CD5 CA2 CADPS2
CAMP CANT1 CASP1 CCK CD177 CD300A CD52 CD58 CDC42 CES1 CFB CHMP4A CHST15 CIAO3 CITED1 CKAP4 CLDN3 CLEC11A CLIC4 CMAS CNOT4 COG2 COMT CPA3 CRABP2
CRK CRYM CSTF2T CTSZ CXCL14 CYP27A1 DCK DIPK1A DNAJC15 DPM3 EFNB2 EIF3G EMP3 ERO1A ESR1 FAM117A FAR2 FAXDC2 FCGR2B FOXG1 FPR1 FRZB GAL GALNT12 GALNT6
GAS1 GLIPR1 GLRX5 GLUL GNAS GOLT1B GPER1 GPX1 GREM1 GRIA2 GTPBP8 GUCY1A1 GUCY1B1 HCK HIRA HMGN5 HPCA HPCAL1 IGLL1 IL27RA ISYNA1 ITPKA KIF5B KLHDC2 KMO
KRAS KRT15 KRT19 LCMT2 LGALS2 LGALS3 LGALS9 LTF LY6E LYN LYZ MAFB MAGEB2 MAGEF1 MARCKS MDK MED21 METTL1 METTL18 MFAP5 MICAL2 MLF2 MMD MMP7 MMP9
MREG MTA1 MTERF1 NAT1 NCF2 NDRG2 NETO2 NFE2 NFKB2 NIP7 NME4 NPTX1 NPY NR2F6 NRGN NUAK1 OGFOD1 OLFM1 PAK1 PAK1IP1 PAK6 PDE4A PDE8B PDGFC PDLIM3
PDP1 PECR PFDN5 PGAP3 PKP2 PLEK2 PMM2 PNMA1 POLR1C POSTN PPID PPP1R1A PRKAR2B PRKCB PTGES PTPRO PXMP2 RAB13 RAMP1 RAP1GAP2 RARRES1 REEP1 RETREG1 RGCC RNF141
RRS1 RSL1D1 RTN1 S100A8 S100A9 SAMM50 SCAF11 SCG5 SCGB1D2 SCGB2A1 SCGB2A2 SEC62 SELENBP1 SERPINA1 SERPINF1 SH3BGRL SH3BGRL3 SLC12A8 SLC1A3 SLC27A3 SLC2A3 SLC5A6 SLC6A12 SMAD1 SMYD3
SNCA SORBS2 SOS2 SPATS2 SPRED2 SSX2IP STEAP1 STUB1 SUMO3 SUV39H1 SV2B TBC1D8B TCF4 TDP2 TFEC TFF1 TFPI2 THAP11 THAP12 TIMP3 TMEM158 TNFAIP6 TPSAB1 TPSB2 TRHDE
TRIP6 TSC22D1 TSPAN1 TUBGCP3 TYROBP UAP1 UBE2G2 UBQLN2 USE1 WFDC2 YWHAH ZBED8 ZCCHC10 ZG16 ZKSCAN1 ZNF44 ZNF652

Down-regulated or lower (244):
ABCA1, ABLIM1, ACACA, ACLY, ACTA1, ACTC1, ACTG2, ADGRG6, ADGRL2, ADRB2, AHNAK, AKR1B10, AKR1C1, AKR1C2, AKR1C3, ALDH18A1, ALDH1A3, ALDOA, AMIGO2, ANK2, AOX1, APLP2, ARHGAP6, ATP2A2, ATP6V1G1,
BICC1, BMP6, C7, CADM1, CALB1, CALCA, CALCOCO2, CALML5, CANX, CCL19, CD2, CD55, CDH1, CDK5R1, CDSN, CFD, CFH, CH25H, CHEK1, CHL1, CHODL, CKAP5, CKM, COL2A1, COL9A2,
COL9A3, COLEC11, COPG1, CORO1A, COXFA4L2, CPS1, CRCT1, CTSV, CXCL13, CXCL9, CYB5R1, CYP4B1, DDR2, DEFB1, DHCR24, DHRS2, DKK3, DLK1, DNAJA3, DNAJB1, DNAJB6, DNAJC6, DOCK9, DSC1, DSP,
DSTN, DYNC1H1, EFEMP1, EHD3, EIF5A, ELP1, ENPP2, EPHA2, EPHA3, EPN2, EPS8L2, FASN, FBN1, FLG, FLNB, FNBP4, FOXC1, FOXL2, FRY, FZD10, FZD6, GLS, GOLGA8A, GPI, GPX2,
GSTM3, HAL, HDAC1, HGF, HIP1R, HMOX1, HPGD, HS3ST3A1, HSP90B1, HSPA1A, HYOU1, IARS2, IDH2, IGFBP1, IKZF1, IL32, IMPA2, ISG20, ITM2A, ITPR3, JAM3, JPT1, KANK1, KAT2B, KLHL41,
KLK10, KLK11, KLK5, KRT23, KRT8, LAPTM4B, LBH, LCK, LGR4, LOXL2, LPCAT1, LY6D, MAB21L2, MACF1, MAGEA3, MAN1C1, MICALL1, MINK1, MMP3, MPDZ, MSRB2, MTCL1, MTUS1, MYH10, MYL1,
NAV3, NDNF, NDRG1, NFASC, NPAS2, NTS, NUP85, NXN, PALMD, PBX3, PCDH9, PDE4D, PDGFRA, PDIA4, PEBP1, PEG3, PERP, PFKFB3, PFN2, PIEZO1, PIM1, PLA2G2A, PLAAT3, PLAG1, PLS3,
PPP1R3C, PRDX1, PRKACB, PSIP1, PYGB, RAMP3, RECK, REXO2, RGS13, RNASET2, ROBO1, RORA, S100A10, S100A11, S100A2, S100P, SCD, SCEL, SCGB1A1, SCUBE2, SERPINB2, SERPINB3, SERPINB4, SERPINB9, SGCD,
SIK1, SLC12A2, SLC19A2, SLC23A2, SLC3A2, SLC4A7, SLC7A1, SLC7A5, SMAP1, SMARCA1, SMC1A, SNX7, SORL1, SPART, SQLE, SREBF1, SST, STAR, STC1, SYNM, TFAP2C, TGFA, THSD7A, TLE4, TLR4,
TM4SF1, TM4SF4, TMEM100, TNNC1, TSPAN4, TSPAN8, TTN, TUBA4A, TUFT1, UBE2A, ULK2, UPK1B, UPP1, VAT1, VCL, VLDLR, WASHC5, WWTR1, ZNF217

Gene list: Carbidopa
